CPC015 MCF7 6H-cgs 9343b-10.0
Homo sapiens, Enrichr library LINCS L1000 Chem Pert

Set type: genes differentially expressed after treatment with a drug or compound
Resource: https://clue.io/

Up-regulated or higher (17):
- ASPH (aspartate beta-hydroxylase)
- DSG2 (desmoglein 2)
- H2BC8 (H2B clustered histone 8)
- IER3IP1 (immediate early response 3 interacting protein 1)
- IFNA21 (interferon alpha 21)
- KCNK5 (potassium two pore domain channel subfamily K member 5)
- LDLRAP1 (low density lipoprotein receptor adaptor protein 1)
- LSM14A (LSM14A mRNA processing body assembly factor)
- MARS1 (methionyl-tRNA synthetase 1)
- MTMR7 (myotubularin related protein 7)
- NOTCH1 (notch receptor 1)
- POU5F1P4 (POU class 5 homeobox 1 pseudogene 4)
- REX1BD (required for excision 1-B domain containing)
- RRP1B (ribosomal RNA processing 1B)
- TM4SF1 (transmembrane 4 L six family member 1)
- ZNF821 (zinc finger protein 821)
- ZNF83 (zinc finger protein 83)

Down-regulated or lower (19):
- FXYD7 (FXYD domain containing ion transport regulator 7)
- CACNA1I (calcium voltage-gated channel subunit alpha1 I)
- CLCN4 (Cl-/H+ antiporter 4)
- ARHGAP33 (Rho GTPase activating protein 33)
- C2orf72 (chromosome 2 open reading frame 72)
- CLEC7A (C-type lectin domain containing 7A)
- FBXW10B (F-box and WD repeat domain containing 10B)
- HADHA (hydroxyacyl-CoA dehydrogenase trifunctional multienzyme complex subunit alpha)
- NPR1 (natriuretic peptide receptor 1)
- EFR3B (EFR3 homolog B)
- KRT8P12 (keratin 8 pseudogene 12)
- EPHA3 (EPH receptor A3)
- PHGDH (phosphoglycerate dehydrogenase)
- TRMT5 (tRNA methyltransferase 5)
- HBB (hemoglobin subunit beta)
- EIF5A (eukaryotic translation initiation factor 5A)
- C2orf68 (chromosome 2 open reading frame 68)
- CCDC30 (coiled-coil domain containing 30)
- ALDH3B1 (aldehyde dehydrogenase 3 family member B1)
